Set: LJP006 HEPG2 24H-CGP-60474-10
Species: Homo sapiens
Database: Enrichr library LINCS L1000 Chem Pert
Set type: genes differentially expressed after treatment with a drug or compound
Resource: https://clue.io/

Up-regulated or higher (137):
- ABHD2 (abhydrolase domain containing 2, acylglycerol lipase)
- ACKR3 (atypical chemokine receptor 3)
- ADD3 (adducin 3)
- ADH1B (alcohol dehydrogenase 1B (class I), beta polypeptide)
- ALDH5A1 (aldehyde dehydrogenase 5 family member A1)
- AMFR (autocrine motility factor receptor)
- APOE (apolipoprotein E)
- AQP9 (aquaporin 9)
- ASAH1 (N-acylsphingosine amidohydrolase 1)
- ATP2B1 (ATPase plasma membrane Ca2+ transporting 1)
- ATP6AP2 (ATPase H+ transporting accessory protein 2)
- ATRAID (all-trans retinoic acid induced differentiation factor)
- ATRX (ATRX chromatin remodeler)
- BID (BH3 interacting domain death agonist)
- CAPG (capping actin protein, gelsolin like)
- CCL18 (C-C motif chemokine ligand 18)
- CCL2 (C-C motif chemokine ligand 2)
- CCN1 (cellular communication network factor 1)
- CD3D (CD3 delta subunit of T-cell receptor complex)
- CD9 (CD9 molecule)
- CEACAM6 (CEA cell adhesion molecule 6)
- CFD (complement factor D)
- CLC (Charcot-Leyden crystal galectin)
- CLEC7A (C-type lectin domain containing 7A)
- COG5 (component of oligomeric golgi complex 5)
- COL3A1 (collagen type III alpha 1 chain)
- COL5A2 (collagen type V alpha 2 chain)
- CPVL (carboxypeptidase vitellogenic like)
- CRTAP (cartilage associated protein)
- CTSC (cathepsin C)
- CTSL (cathepsin L)
- CTSS (cathepsin S)
- CTSZ (cathepsin Z)
- CTTN (cortactin)
- DMXL2 (Dmx like 2)
- DNAJC10 (DnaJ heat shock protein family (Hsp40) member C10)
- DST (dystonin)
- ECHDC2 (enoyl-CoA hydratase domain containing 2)
- EGR1 (early growth response 1)
- EID1 (EP300 interacting inhibitor of differentiation 1)
- ENPP4 (ectonucleotide pyrophosphatase/phosphodiesterase 4)
- EPB41L3 (erythrocyte membrane protein band 4.1 like 3)
- EPCAM (epithelial cell adhesion molecule)
- FGF13 (fibroblast growth factor 13)
- FOSB (FosB proto-oncogene, AP-1 transcription factor subunit)
- G0S2 (G0/G1 switch 2)
- GAA (alpha glucosidase)
- GALNT12 (polypeptide N-acetylgalactosaminyltransferase 12)
- GALNT7 (polypeptide N-acetylgalactosaminyltransferase 7)
- GFUS (GDP-L-fucose synthase)
- GLUL (glutamate-ammonia ligase)
- GM2A (ganglioside GM2 activator)
- GPM6A (glycoprotein M6A)
- GPNMB (glycoprotein nmb)
- GSTP1 (glutathione S-transferase pi 1)
- GUK1 (guanylate kinase 1)
- HIP1 (huntingtin interacting protein 1)
- HLA-DQB1 (major histocompatibility complex, class II, DQ beta 1)
- HSD11B1 (hydroxysteroid 11-beta dehydrogenase 1)
- HTATIP2 (HIV-1 Tat interactive protein 2)
- IDS (iduronate 2-sulfatase)
- IFITM1 (interferon induced transmembrane protein 1)
- IGFBP5 (insulin like growth factor binding protein 5)
- IGFBP7 (insulin like growth factor binding protein 7)
- IL1RN (interleukin 1 receptor antagonist)
- IL7R (interleukin 7 receptor)
- KYNU (kynureninase)
- LAMP2 (lysosome associated membrane protein 2)
- LDHB (lactate dehydrogenase B)
- LEF1 (lymphoid enhancer binding factor 1)
- LGMN (legumain)
- LOC100170939
- LY75 (lymphocyte antigen 75)
- MACROH2A1 (macroH2A.1 histone)
- MAGT1 (magnesium transporter 1)
- MAN2B1 (mannosidase alpha class 2B member 1)
- MAN2B2 (mannosidase alpha class 2B member 2)
- MAOA (monoamine oxidase A)
- MAP7 (microtubule associated protein 7)
- MMP12 (matrix metallopeptidase 12)
- MS4A4A (membrane spanning 4-domains A4A)
- MYO6 (myosin VI)
- NEBL (nebulette)
- NIBAN1 (niban apoptosis regulator 1)
- NME4 (NME/NM23 nucleoside diphosphate kinase 4)
- NR1D2 (nuclear receptor subfamily 1 group D member 2)
- NUPR1 (nuclear protein 1, transcriptional regulator)
- OLR1 (oxidized low density lipoprotein receptor 1)
- PALLD (palladin, cytoskeletal associated protein)
- PCOLCE2 (procollagen C-endopeptidase enhancer 2)
- PCYOX1 (prenylcysteine oxidase 1)
- PDCD4 (programmed cell death 4)
- PDIA5 (protein disulfide isomerase family A member 5)
- PER3 (period circadian regulator 3)
- PGGHG (protein-glucosylgalactosylhydroxylysine glucosidase)
- PIGT (phosphatidylinositol glycan anchor biosynthesis class T)
- PPM1H (protein phosphatase, Mg2+/Mn2+ dependent 1H)
- PPT1 (palmitoyl-protein thioesterase 1)
- PROS1 (protein S)
- PTP4A2 (protein tyrosine phosphatase 4A2)
- PTPRD (protein tyrosine phosphatase receptor type D)
- RAB25 (RAB25, member RAS oncogene family)
- RCAN1 (regulator of calcineurin 1)
- RRAGD (Ras related GTP binding D)
- RUBCNL (rubicon like autophagy enhancer)
- SCAMP1 (secretory carrier membrane protein 1)
- SCARB2 (scavenger receptor class B member 2)
- SCP2 (sterol carrier protein 2)
- SCPEP1 (serine carboxypeptidase 1)
- SDC2 (syndecan 2)
- SERPING1 (serpin family G member 1)
- SLC35A3 (solute carrier family 35 member A3)
- SLC39A8 (solute carrier family 39 member 8)
- SMYD3 (SET and MYND domain containing 3)
- SNX10 (sorting nexin 10)
- SORD (sorbitol dehydrogenase)
- SPARC (secreted protein acidic and cysteine rich)
- SPINT2 (serine peptidase inhibitor, Kunitz type 2)
- STC1 (stanniocalcin 1)
- STK26 (serine/threonine kinase 26)
- TFF1 (trefoil factor 1)
- TGFA (transforming growth factor alpha)
- TIMM17B (translocase of inner mitochondrial membrane 17B)
- TNFSF10 (TNF superfamily member 10)
- TRBC1 (T cell receptor beta constant 1)
- TREM1 (triggering receptor expressed on myeloid cells 1)
- TRPS1 (transcriptional repressor GATA binding 1)
- TSPAN3 (tetraspanin 3)
- TSPAN31 (tetraspanin 31)
- TUSC3 (tumor suppressor candidate 3)
- TXNIP (thioredoxin interacting protein)
- TYROBP (transmembrane immune signaling adaptor TYROBP)
- UBL5 (ubiquitin like 5)
- UQCR11 (ubiquinol-cytochrome c reductase, complex III subunit XI)
- VIM (vimentin)
- WIF1 (Wnt inhibitory factor 1)
- ZDHHC11 (zDHHC palmitoyltransferase 11)

Down-regulated or lower (109):
ID3, CLTC, BEX1, POU2AF1, NET1, ADGRG2, ATP1B1, MAPRE2, FASTKD5, SCAND1, HMGCS1, SOX4, DNAJB1, JCHAIN, DHRS2, LOC100505650, GLOD4, BTBD3, RNF38, NOL11, TLE1, NGDN, NXN, USP6NL, GDF15,
PLIN2, SLC38A2, IGFBP4, NUP62, RNMT, TXLNA, VAPA, PUM1, PTPRE, TGFBR2, CA2, GLRX, MARCKSL1, CHORDC1, ZFP36L2, ASS1, LTF, PSMD12, SORL1, LYZ, SMAD1, GLDC, TOP2A, IDI1, CCNA2,
NOP56, ID2, FOXK2, CDC42EP4, TUBB3, SCGB2A1, NRIP1, ID1, TIMM9, IGKV1-5, POLE2, ERBB2, FABP5, TCP1, GCH1, SMAD7, KRT23, MMP10, MECOM, MYBPC1, GPX2, RNF19B, CEBPA, AKAP12, CALML5,
PLAC8, CD200, TUBB4B, KRT14, MYC, TMEM97, CCNB2, HMOX1, PARP2, TBP, EMX2, SNRPB2, RNPS1, AKR1B10, PNP, RAE1, KLK5, YWHAE, SNRPB, SLC7A1, MTUS1, NFKBIA, TM4SF1, PCNA, DNAJA1,
MRPL18, CDKN1A, CDC20, USP22, HSPA8, PLK1, TYMS, CD24, KRT17
